Silenced gene: MED7
Species: Homo sapiens
Database: CM4AI KOLF21J CRISPRi Gene Perturbation Atlas, Harmonizome

Up-regulated genes (394):
A4GALT, ABCA3, ABCB4, ABCC10, ABHD5, ADA2, ADAM33, ADAMTS13, ADAMTS4, ADGRF3, ADH4, AHNAK2, AHSP, AKAP5, ALDH1L1, ALDH4A1, ALKBH6, AMDHD2, ANAPC10, ANGPTL4, ANKRD34B, ANO1, APC2, APEH, ARFRP1,
ARHGAP31, ARHGEF35, ARID4B, ARL11, ATP5IF1, BBS2, BCL2L11, BCL9, BEST1, BEST2, BFSP1, BIN3, BOLA2B, BORCS6, BPGM, BTBD6, C16orf86, C17orf78, C1orf198, C2CD4C, C3orf49, C5, C7orf25, CA13, CA4,
CAB39L, CACFD1, CACNG2, CAPN6, CAPS2, CAT, CCDC25, CCDC27, CDH23, CDK5, CDKL2, CDR2L, CDS2, CHRDL1, CHRM5, CHST15, CHST3, CISH, CLEC6A, CLMN, CLN5, CLP1, CNRIP1, COL5A1, COL6A3,
COPS9, COX10, CPS1, CPT1A, CRACR2A, CREBL2, CRIP2, CRPPA, CRYGD, CTCFL, CTDSP1, CYB561D2, DDIT3, DDX42, DHRS1, DMC1, DNAH10, DNAJB4, DNAJC15, DNAJC4, DND1, DPF3, DPPA5, DRD4, DUSP9,
DYDC2, DZANK1, ECSCR, EDA2R, EFEMP2, EHBP1L1, ENKUR, ENO3, ERG28, ERI2, ERMARD, ERMP1, ETFBKMT, EVA1C, FAAH2, FAM43A, FAM86B1, FAM89A, FGF16, FHAD1, FJX1, FKBP1A, FKBP4, FMNL1, FOXB1,
FOXO3B, FST, GALNT14, GALNTL6, GATM, GHRHR, GLIS2, GLRA2, GLYATL2, GMNN, GNAZ, GPATCH2, GPR3, GPR37, GTPBP2, H2AC11, H2AC12, H3C7, HAUS5, HCN4, HIP1R, HK1, HS3ST1, HSD17B6, IFT70A,
IGFBP6, IGSF10, IL6R, IQSEC3, IRS2, ISOC1, IZUMO2, JHY, JRKL, KCNK10, KCNMB3, KCTD1, KCTD11, KCTD6, KDELR3, KDM3B, KDM6B, KIAA1614, KLHL34, KLK10, KPTN, KRABD4, LACC1, LAYN, LMBRD2,
LMF2, LSM5, LURAP1, MADCAM1, MAFF, MAFK, MAGEH1, MANEAL, MAP7D1, MAPKBP1, MBLAC1, MCAM, MCF2L, MEGF6, MELTF, MFSD6, MMD2, MOCS1, MORN3, MPC1, MRLN, MROH6, MRPL37, MTARC2, MTHFSD,
MYO1F, MZF1, NAALADL1, NAGA, NALF2, NANOGP8, NANOS1, NDUFAF1, NFATC4, NIPAL1, NIPAL3, NOC4L, NPHP4, NPIPA1, NPR2, NPTX2, NPTXR, NSMCE3, NTN5, NUDT8, NUF2, ODAD1, OGFOD2, OGFRL1, OMG,
OSMR, OXSM, P2RY8, PACSIN1, PARP15, PCDH20, PCDHA10, PCYOX1L, PDAP1, PDGFRB, PEX6, PHF2, PHLDA3, PI4K2A, PLA2G3, PLA2G7, PLAC9, PLCG2, PLEKHA3, PLK2, PLPP6, PLXND1, PNPLA5, PNRC1, PPM1J,
PPP1R3D, PPP1R42, PRAF2, PRRG2, PRRG4, PWWP2B, PXDNL, RAB4A, RAB9B, RABEP2, RAP1GAP, RASGRP2, RASL11B, RASSF2, RBBP9, REC8, RECQL4, RIMKLA, RIPOR3, RNF113A, RNF139, RNF217, RNF25, RTL8B, RTN4R,
RUNDC3B, RUSF1, S1PR2, SAMD10, SATL1, SAXO1, SAXO2, SAXO4, SCML1, SCN11A, SCUBE1, SELENOW, SEMA6C, SENP8, SETD9, SGF29, SHISA4, SKP1, SLC15A3, SLC22A17, SLC29A2, SLC2A8, SLC43A1, SLC44A3, SLC66A2,
SLC7A10, SLC8B1, SLCO1B1, SMAP2, SMARCD3, SMG8, SMIM10L2B, SMIM3, SNX31, SP140L, SPARCL1, SPATA18, SPATA24, SPINK2, SRR, STAC2, STK31, STPG1, SUSD2, SWT1, SYNPO2L, SYPL2, SYVN1, TAF4, TBC1D15,
TCEAL5, TES, TEX2, TGDS, TGFBR3, THAP5, THBS1, THRA, TIPARP, TKFC, TLNRD1, TMC3, TMC4, TMCO4, TMCO6, TMEM117, TMEM127, TMEM139, TMEM150A, TMEM17, TMEM175, TMEM218, TMEM253, TMEM266, TMEM268,
TMEM276, TNFRSF6B, TOMM40L, TRIM36, TRIM9, TSHZ2, TSPEAR, TUBB4A, TXNL4B, UBQLN4, UCMA, UFM1, UNC80, USP51, VGF, VPS16, WTIP, XAB2, XYLT2, ZBTB7B, ZDHHC7, ZFP1, ZFP30, ZFTA, ZNF112,
ZNF155, ZNF221, ZNF224, ZNF23, ZNF276, ZNF324B, ZNF398, ZNF488, ZNF524, ZNF565, ZNF606, ZNF667, ZNF669, ZNF70, ZNF774, ZNF844, ZNF888, ZSCAN32, ZWINT
